Organism: Homo sapiens
Source: Enrichr library LINCS L1000 Chem Pert Consensus Sigs
Set type: genes differentially expressed after treatment with a drug or compound
Resource: https://maayanlab.cloud/sigcom-lincs/#/Download

Up-regulated or higher (245):
ABHD3, ACKR3, ADAMTS1, ADD3, ADI1, ADM, ADRB2, AK4, AKAP12, AKR7A2, ALAS2, ALCAM, ALDH1A3, ALDOA, ALDOC, ANGPTL4, ANXA1, APOD, ASNS, ATAD2, ATF3, ATP2A3, AUTS2, BCAT1, BHLHE40,
BHLHE41, BIK, BIRC3, BLNK, BNIP3, BNIP3L, CA2, CA9, CAMK2N1, CARHSP1, CAV2, CBS, CCNE2, CCNG2, CD55, CD99, CDC45, CDC6, CDK1, CDKN1A, CEACAM7, CEBPG, CENPU, CHAC1, CHSY1,
CITED2, CKB, CLIC4, COL4A1, COXFA4L2, CPE, CPOX, CREB5, CRIP2, CSRP1, CSRP2, CSTA, CTH, CTSZ, CXCL8, DCK, DCTD, DDB2, DDIT3, DDIT4, DERA, DPYSL4, DSP, DTL, DUSP10,
DUSP5, DUT, EAF2, EGFR, EGLN1, EGLN3, EIF4EBP1, ENO1, ENO2, ERO1A, EZH2, F2R, F3, FAM162A, FEZ1, FGFR3, FHL2, FN1, FXYD3, GAS7, GBE1, GINS2, GLRX, GNPTAB, GOLGA8A,
GPC4, GPI, GPR137B, GPRC5A, GSN, GTPBP2, GYS1, HEPH, HERPUD1, HILPDA, HK1, HK2, HMOX1, IDH2, IGF1R, IGFBP2, IGFBP3, ING2, INHBA, INSIG2, JCHAIN, KDM3A, KLF4, KRT14, KRT17,
KRT5, LAMA3, LAMB3, LOX, LOXL2, MICAL2, MME, MMP1, MMP10, MMP12, MT1E, MT1M, MT1X, MT3, MTHFD2, MUC5B, MXI1, MYBL2, MYH10, NARF, NDRG1, NEDD9, NEK7, NFIL3, NKX3-1,
NRN1, NTRK2, NUPR1, OGA, OXTR, P4HA1, P4HA2, PCK2, PCLAF, PDGFA, PDK1, PDLIM1, PFKFB3, PFKL, PFKP, PGAM1, PGK1, PGM1, PHGDH, PHLDA3, PIEZO1, PKM, PLAGL1, PLAT, PLOD2,
PMAIP1, PNMA2, PPFIA4, PPP1R3C, PSAT1, PTPRE, PXMP2, RAB11FIP1, RAD51AP1, RANBP9, RETREG1, RGS4, RIOK3, RLF, RNASET2, RRM2, RUBCNL, SDC2, SEL1L3, SERPINE1, SERTAD2, SESN1, SLBP, SLC16A1, SLC1A1,
SLC1A4, SLC25A36, SLC25A4, SLC2A1, SLC2A3, SLC4A4, SLC6A8, SNX10, SPAG4, SPINK2, STC1, STC2, STK17A, TARBP1, TCF4, TES, TF, TFF3, TFRC, TGFA, TIMP3, TIPARP, TK1, TMEM45A, TMEM47,
TNFRSF10B, TNIP1, TPI1, TRIB3, TSC22D3, TUFT1, TYMS, UGP2, UPP1, USP1, VEGFA, VGLL4, VLDLR, WDR45B, YEATS2, YWHAH, ZMIZ1, ZNF274, ZNF654, ZNF84

Down-regulated or lower (240):
ACAT2, ACP6, ADGRA3, AKR1C2, AKR1C3, ANXA9, APPBP2, ARF4, ARMCX1, ARMCX2, ARMCX6, ASPM, ASPN, ATP5MC1, AURKA, AZGP1, B4GALT3, BEX3, BLMH, BMP4, BTN3A3, C7, CA12, CARMIL1, CBR1,
CCNB1, CCNB2, CCT6A, CD14, CD8A, CDC20, CDC25B, CDC42EP4, CDCA3, CDKN3, CENPE, CENPF, CFB, CGA, CHI3L1, CKS2, CLN3, COA3, COASY, COL2A1, COX16, CRYZ, CXCL2, CYP4B1, CYP51A1,
DACH1, DDX39A, DECR1, DEPDC1, DES, DHCR24, DHDDS, DHRS1, DKC1, DLGAP5, DLK1, DNAJB1, DNAJC7, DNTTIP2, DPAGT1, DPH2, EFEMP1, EIF2B4, ELOVL6, EML3, EMP3, EREG, ERG28, ESF1, ESR1,
F12, F5, FBLN1, FDFT1, FDPS, FRZB, FUBP1, FZD2, G6PD, GAL, GBP2, GEMIN6, GNPDA1, GPSM2, GRAMD1C, GRB14, GRWD1, GTSE1, HDAC6, HIBCH, HMGB3, HMGCR, HMGCS1, HNRNPA2B1, HPGD,
HSD17B10, HSPA1A, HSPB1, HSPE1, HSPH1, HTATIP2, ICAM2, IFI30, IFRD2, IGFBP4, INPP1, INSIG1, IRAK1, IRS1, KIF20A, KPNA2, LIPA, LRP8, LSS, MAFB, MAGEA3, MAGEA6, MAT2A, MCTP1, MECOM,
MFAP2, MGP, MID1, MKKS, MLLT11, MMP7, MPZL1, MRPL12, MRPL20, MRPL3, MRPL9, MRPS14, MRPS28, MSRB1, MX2, MXRA5, NAA15, NARS2, NAV2, NEFH, NES, NEU1, NIPSNAP1, NIT1, NME7,
NOL6, NOP16, NOP2, NOP56, NQO2, NSDHL, NUDT9, NXF1, OLFML2B, PAK1IP1, PBX1, PEG10, PEG3, PIK3R3, PIR, PLA1A, PLAAT4, PLK1, PLN, PLPP2, PNPLA3, PODXL, POGLUT1, POGLUT2, POLR2L,
POLR3E, PPP2R3C, PREB, PSMB5, PSMB6, PSMB8, PSMB9, PSMD11, PSMD6, PSME3, PSRC1, PTGER3, PTP4A2, PTTG1, PUM3, QTRT1, RAB13, RBKS, RBM8A, REC8, RFX5, RHBDF2, ROBO1, RRP1B, RRS1,
RTN2, SCLY, SCRN1, SDF2L1, SLC25A13, SLC2A6, SLC5A6, SPON1, SPR, SQLE, SQSTM1, ST6GAL1, STON1, STX4, TBC1D4, TCEAL4, TGFBR3, THSD7A, TMEM208, TMEM97, TMPRSS3, TOB1, TPSAB1, TPSB2, TPX2,
TRAPPC3, TRIM2, TRMT112, TRPS1, UNC13B, UROD, UTP14A, UTP3, VAT1, WDR3, WDR46, ZMPSTE24, ZNF573, ZNF593, ZSCAN31

Set: SC-144
